# Dicer1 KO mouse GSE35844 sample 612

Organism: Mus musculus
Source: Enrichr library Gene Perturbations from GEO
Set type: genes differentially expressed after knockdown, knockout, mutation or overexpression of the named gene
Resource: http://www.ncbi.nlm.nih.gov/geo/

Up-regulated or higher (307):
1110059E24Rik, Abracl, Acadm, Acsl5, Adgrg3, Aimp1, Akr1b1, Ankrd13a, Ap3s1, Armc10, Arpc3, Atf4, Atp5f1b, Atp5mc3, Atp6ap2, Atp8b4, Bag1, Baz1a, BC035044, BC094435, Birc5, Btf3, Bud31, C1d, Camp,
Cat, Cbfb, Ccl9, Ccng2, Ccnl1, Cct2, Cct4, Cct5, Cd164, Cd1d1, Cd24a, Cd34, Cd48, Cd69, Cdc20, Cdca7l, Cdk6, Cetn3, Cggbp1, Chil3, Chst13, Ciao2a, Cks2, Clk1, Cnih1,
Cox5a, Cox7a2l, Cpa3, Crip1, Cst7, Ctsg, Ctss, Cul1, D030056L22Rik, D5Ertd255e, Dapp1, Dcaf13, Ddost, Ddx1, Ddx39b, Ddx3x, Ddx5, Dhx15, Dnajb9, Dnajc10, Dnajc7, Dnajc9, Dock11, Dpy30, Dusp1,
Dusp6, E330020D12Rik, Ect2, Eef1b2, Eef1e1, Egr1, Eif1, Eif2s3x, Eif3i, Elane, Elovl5, Emb, Emc10, Erdr1x, Erh, Erlin1, Ero1a, Esco1, Exosc8, Exosc9, F13a1, F630007L15Rik, Fbp1, Fbxo5, Fcer1a,
Fhip2b, Fkbp9, Fos, Fth1, Gcnt1, Ghitm, Glipr1, Glod4, Glud1, Gm10268, Gm10401, Gm14419, Gm16374, GM19420, Gm3579, Gm5526, Gm5643, Gm6402, Gnl3, Gsk3a, Gsto1, Gtf2a2, Gtf3a, H1f2, H3f3b,
H3f5, Haus3, Heatr5a, Herpud1, Hexb, Hmgb3, Hnmt, Hnrnpa0, Hnrnpa1, Hnrnpdl, Hnrnpf, Hnrnph1, Hprt1, Hsp90ab1, Hspa1b, Idh3g, Ier3, Ifi209, Ifrd1, Igfbp4, Iqgap2, Jdp2, Jun, Jund, Kars1,
Kdm1a, Khdrbs1, Kpna2, Lamtor3, LOC100504949, LOC630855, Lsm5, Ltf, Macroh2a1, Malat1, MARC2, Mat2b, Mcl1, Mcpt8, Mettl6, Mki67, Morc3, Morf4l1-ps1, Mrgpra2a, Ms4a3, Msl3, Naca, Ncapg2, Ncf4, Ncoa4-ps,
Ndufa10, Ndufs2, Ndufv2, Nfkbia, Ngp, Nkg7, Nme1, Nme2, Nnt, Nop10, Nop58, Npm1, Nptn, Nsun2, Nudcd2, Nup107, Oser1, Ostm1, Oxct1, Paics, Paip2, Pbk, Pcna, Pdia6, Pebp1,
Pgrmc1, Phb2, Pisd-ps1, Pisd-ps3, Plin2, Polr2b, Ppib, Ppp4r1, Prdx1, Psma3, Psma6, Psma7, Psmc1, Psmc3, Psmd14, Psmd6, Ptpn12, Qdpr, Rab5a, Rad17, Ran, Rasa2, Rassf5, Rbbp7, Rbm3,
Rbm7, Rgs10, Rgs2, Rhob, Riok3, Rnf217, Rpl10a, Rpl11, Rpl13a, Rpl17-ps9, Rpl21, Rpl22, Rpl3, Rpl35a, Rpl36, Rpl38, Rpl39, Rpl41, Rpl5, Rps10, Rps15a, Rps21, Rps24, Rps27a, Rps27l,
Rps7, Rtraf, S100a8, S100a9, Sap30, Sar1b, Sec61g, Selenop, Septin7, Sf3b1, Sh3bgrl, Slc25a5, Slc28a2, Slfnlnc, Slpi, Smc1a, Smim15, Snapc1, Snhg1, Snhg6, Snhg8, Snord47, Snrnp200, Snrpe, Snrpg,
Spn, Sptssa, Srp54a, Srsf6, Ssr3, Syce2, Taf9, Taf9-ps, Tbca, Tceal9, Tcl1b3, Tcp1, Tfb2m, Tfpi, Tmem176b, Tmsb4x, Tnfsf13, Tomm20, Tpr, Trem3, Tuba1a, Uba2, Ugdh, Vcp, Xist,
Xlr4c, Ybx3, Ythdc1, Zbtb18, Zfp36l2, Zfp932, Zzz3

Down-regulated or lower (293):
Gpx1, Rps11, Cldn15, Hax1, Hpf1, Ccr2, Shisa5, Dstn, Anxa1, Rpl18, Acat1, Enoph1, Ptma, Lst1, Atf1, Gm12508, Anp32b, Rps19, Carnmt1, Hmgn1, Ppia, Acat2, Spcs2, Btg1, Naxe,
Lgals3, Dars1, GM20253, Ccnh, Uba52, Rps28, Rplp2, Mrpl39, Snrpf, Myb, Tes3-ps, Depdc7, Fdx1, Alas1, Hmgn2-ps1, Rpl22l1, Ly6c1, Rpl14, Gdpd3, Ranbp1, Ubl3, Ly86, Rpl8, C1qbp, Lyz1,
Rgs19, Clec4a2, Igf2bp3, Gm10709, Cldn25, Pcbp1, Hnrnpa2b1, St13, Rpl26, Hspd1, Hsp90aa1, Rps4x, Rpl37a, Tipin, Prr13, Rpia, Gm12191, Gvin1, Slc25a3, Chdh, Fen1, Rps6, Cep55, Ptp4a2, Mtm1,
Rpl31-ps12, Hnrnph2, Snrpb, Hacd2, Cept1, Atp5pf, Rpl18a, Gm13363, Apex1, Oaz1-ps, Anxa3, Cct7, Mdh2, Tyrobp, Cbx3, Agps, Degs1, Irf8, Limd2, Fam98b, Atp6v0c, Ubc, Ywhab, Rpl24, BC005537,
Odc1, Suclg1, Pfdn6, Sfr1, Pgam1, Tram1, Rpl36al, Rdx, Paip1, Nucks1, Rps18-ps6, Rpl14-ps1, Rps2, Sephs2, Ppwd1, Ube2e1, Stt3b, Rps6-ps4, Mir17hg, Actb, Rab5if, Hba-a2, Rad21, Vdac2, Hbb-b1,
Rpl31-ps17, Rgcc, G3bp1, Tex2, C1galt1c1, LOC100048552, Scd2, Serpinb1a, Wtap, Fus, Cnpy4, Snx3, Mndal, Etfb, Eef1a1, Rps29, Eif5a, Gm2710, St8sia4, Amd1, Cfl1, Gm13430, Dpysl2, Eif3g, Rpl17-ps10,
Fh1, Pgd, Gm5805, Zfp217, Ifitm1, H2ac23, Adat2, Trim30a, Ndufv3, Adam10, Fcgr3, Gng5, Pdcd4, Eef1g, Hsp90b1, Oaz1, Ppp4c, Emp3, Set, Stap1, Efhd2, Tmem87a, Selenoh, Fli1, Rsl1d1,
Vim, Mpeg1, Hspa8, Coro1a, Fam120a, Ldha, Vti1b, Asah1, Alkbh5, Crls1, Ywhaz, Rps6ka1, Hyou1, Ifi211, Atic, Cnbp, Rpl7, Ifi202b, Creld2, Creg1, Smpdl3a, Cnn2, Wipf1, Ctsc, Ndufa13,
Rpl13, Oat, E2f8, Ptger2, Ppa1, Cox6b1, Slc25a4, Ift27, Tmem165, B2m, Mpo, Pcnp, Rps3a1, Cyba, Cdt1, Lpar6, Cct6a, Prpf19, Nop56, Ftl1, Actg1, Hacd1, Pttg1, Akr1a1, Srsf2,
Rtn3, Ptges3, Ifi204, Rps9, Tspo, Prtn3, Slc39a1, Rheb, Tagln2, Calm1, Rpl28, Cstf2t, Spin1, Lamtor1, U2af1, Zscan26, Gm4076, Klhl9, Pik3cd, Gm3150, Serpine2, Gm11847, Canx, Ruvbl1, Hadhb,
Psmc4, Sec61b, Gm6756, Rpl15, Ubb-ps, Rps6-ps2, Ppip5k2, Supt16, Mrps2, Insig1, Gapdh, Cep15, Clta, Nutf2, Cyc1, Idh1, Ddx3y, Ear12, Pdia3, Lamp1, Rplp1, Rpl27a, Uqcrb, Mrfap1, Sod1,
Ndufs7, Tma7, Sem1, Rexo2, GM3601, Arpc1b, Rpl34, Tmem267, Timm23, Clec7a, Mknk2, Eif3f, Lgals1, Rps26, Gm10335, Myl12a, Hspa5, Atp10d

Study: GSE35844
